# LY-294002-1054

Organism: Homo sapiens
Source: Enrichr library Old CMAP
Set type: genes differentially expressed after treatment with a drug or compound
Resource: http://www.broadinstitute.org/cmap/

Up-regulated or higher (100):
KCNMB4, CLCN2, ZMAT5, UTP25, EIF5A, POLL, HMOX2, TMPRSS2, FSCN1, RREB1, EPHA1, CUL4A, SH3GL1, SMAD6, BRIX1, PTBP2, WASF1, KAZALD1, SKP2, FZD4, FNBP1, SH2B3, PRR14L, GSTM2, STEAP3,
CYRIB, IL4R, PRKACA, OR7E47P, ATP8B2, OSBPL2, RPS17P5, TSC22D2, WDHD1, SEC63, TMEM120B, OBI1, PTTG3P, TADA2A, ZC3H3, ECH1, ARFGAP1, CYP1A1, ENGASE, HLA-G, ABCA2, GADD45A, KRIT1, ZER1, FRYL,
ENTPD7, DAZAP2, CTDSPL, WDR19, TPST1, ANKRD36B, TMEM39B, ID2, LDAH, INO80B, ATG13, PLA2G15, AZI2, TNFAIP8, METTL5, NAT9, SUPT20H, ADCY6, SNORA21, LOC647070, ANKRD40, LOC100288007, MCF2L, TINF2, LTBP1,
WIZ, PGK1, KPNB1, PPT2, GTF2A1, PSEN2, CYP17A1, SIN3B, PDXK, GRK6, PLPP3, ORAI3, PPP3CC, LOC100287590, PNO1, CCDC25, PTBP3, CSPP1, SUGP1, RO60, TAF9B, POLD4, KDM6B, ZNF41, SGSM2

Down-regulated or lower (100):
ASPSCR1, GABPA, FCHSD2, DDX31, KATNIP, C14orf132, DYNC2I1, RNH1, DMXL1, ZNF33B, RWDD3, BCCIP, EPHA4, POMZP3, KIF20B, PKD2, PCMTD2, RRAS, TPTE, KATNBL1, MFF, PYGB, BRPF1, RPS6KC1, BTBD3,
TSPAN1, SLCO4A1, RRP9, TAF15, DHRS11, ZNF623, ERCC5, ZNF268, CEP72, KBTBD4, ENO2, MYO9A, SIRT7, RASSF7, CCS, CCNJ, ZFTA, NEIL3, GRWD1, NKRF, DIP2A, PRR7, NABP2, ORC1, SLC39A7,
PHLDA3, INSIG2, SCML1, IP6K1, SLC12A7, ZNF675, RNF167, IGFBP6, C1orf56, RHOBTB1, CYBA, CASP3, FIP1L1, NCS1, USP5, SLC2A6, ZNF282, SMG9, TRMT13, FBXO3, NPM3, APPL1, MAP4K3, CRY1, FAM174C,
PPP6R3, GTF3C4, MBTPS2, ACP2, SLC16A6, MAPK3, RAI14, YBX2, COQ8A, ROBO1, CARS2, JRKL, SH3BGR, IKZF5, DNA2, BANP, ATAD5, ACTR3B, HIVEP1, RCOR3, PLPP2, PILRB, COBL, LRP3, FBXW12
